Organism: Homo sapiens
Source: Enrichr library Proteomics Drug Atlas 2023
Set type: proteins whose abundance changes after treatment with a compound
Resource: https://www.nature.com/articles/s41587-022-01539-0

Up-regulated or higher (149):
- PCK2 (phosphoenolpyruvate carboxykinase 2, mitochondrial)
- POF1B (POF1B actin binding protein)
- CYP2S1 (cytochrome P450 family 2 subfamily S member 1)
- UTP14C (UTP14C small subunit processome component)
- MPV17L2 (MPV17 mitochondrial inner membrane protein like 2)
- SASS6 (SAS-6 centriolar assembly protein)
- RACGAP1 (Rac GTPase activating protein 1)
- NKAPD1 (NKAP domain containing 1)
- PSIP1 (PC4 and SRSF1 interacting protein 1)
- NMRAL1 (NmrA like redox sensor 1)
- NUCKS1 (nuclear casein kinase and cyclin dependent kinase substrate 1)
- SPDL1 (spindle apparatus coiled-coil protein 1)
- TACC3 (transforming acidic coiled-coil containing protein 3)
- FBXL8 (F-box and leucine rich repeat protein 8)
- CKAP2L (cytoskeleton associated protein 2L)
- HJURP (Holliday junction recognition protein)
- BIRC5 (baculoviral IAP repeat containing 5)
- CDC37 (cell division cycle 37, HSP90 cochaperone)
- SLC30A3 (solute carrier family 30 member 3)
- ZNF304 (zinc finger protein 304)
- RHBDD2 (rhomboid domain containing 2)
- TK1 (thymidine kinase 1)
- CDK1 (cyclin dependent kinase 1)
- ENTR1 (endosome associated trafficking regulator 1)
- HMMR (hyaluronan mediated motility receptor)
- SULF2 (sulfatase 2)
- CDC20 (cell division cycle 20)
- NGFR (nerve growth factor receptor)
- GDF15 (growth differentiation factor 15)
- CDCA8 (cell division cycle associated 8)
- ORC1 (origin recognition complex subunit 1)
- KPNA2 (karyopherin subunit alpha 2)
- MTFR2 (mitochondrial fission regulator 2)
- ALKBH2 (alkB homolog 2, alpha-ketoglutarate dependent dioxygenase)
- PRR11 (proline rich 11)
- AURKB (aurora kinase B)
- SESN2 (sestrin 2)
- TP53 (tumor protein p53)
- VTN (vitronectin)
- GREB1 (growth regulating estrogen receptor binding 1)
- SGO1 (shugoshin 1)
- KIF20A (kinesin family member 20A)
- SMTN (smoothelin)
- AZI2 (5-azacytidine induced 2)
- F2 (coagulation factor II, thrombin)
- NR1H2 (nuclear receptor subfamily 1 group H member 2)
- TAF1C (TATA-box binding protein associated factor, RNA polymerase I subunit C)
- F13A1 (coagulation factor XIII A chain)
- MAFF (MAF bZIP transcription factor F)
- CHKB (choline kinase beta)
- PLCD1 (phospholipase C delta 1)
- KIF11 (kinesin family member 11)
- PHLDA3 (pleckstrin homology like domain family A member 3)
- NIBAN1 (niban apoptosis regulator 1)
- PDCD4 (programmed cell death 4)
- OASL (2'-5'-oligoadenylate synthetase like)
- GTSE1 (G2 and S-phase expressed 1)
- RYBP (RING1 and YY1 binding protein)
- HINFP (histone H4 transcription factor)
- TTC17 (tetratricopeptide repeat domain 17)
- CCND3 (cyclin D3)
- RBCK1 (RANBP2-type and C3HC4-type zinc finger containing 1)
- KIF2C (kinesin family member 2C)
- GTPBP2 (GTP binding protein 2)
- TPX2 (TPX2 microtubule nucleation factor)
- ISYNA1 (inositol-3-phosphate synthase 1)
- CLK3 (CDC like kinase 3)
- ATF3 (activating transcription factor 3)
- ALAS1 (5'-aminolevulinate synthase 1)
- CCND1 (cyclin D1)
- TRIM68 (tripartite motif containing 68)
- CREBZF (CREB/ATF bZIP transcription factor)
- LMBRD1 (LMBR1 domain containing 1)
- NRXN3 (neurexin 3)
- SERPINE1 (serpin family E member 1)
- TOP2A (DNA topoisomerase II alpha)
- SLU7 (spliceosome associated SLU7)
- HBA1 (hemoglobin subunit alpha 1)
- PLK1 (polo like kinase 1)
- MTHFD2L (methylenetetrahydrofolate dehydrogenase (NADP+ dependent) 2 like)
- ZNF107 (zinc finger protein 107)
- SSNA1 (SS nuclear autoantigen 1)
- AURKA (aurora kinase A)
- CDK3 (cyclin dependent kinase 3)
- FKBP7 (FKBP prolyl isomerase 7)
- ULBP1 (UL16 binding protein 1)
- PLIN2 (perilipin 2)
- C1QTNF3 (C1q and TNF related 3)
- EWSR1 (EWS RNA binding protein 1)
- MKNK2 (MAPK interacting serine/threonine kinase 2)
- MDM2 (MDM2 proto-oncogene)
- CD81 (CD81 molecule)
- TROAP (trophinin associated protein)
- PIP (prolactin induced protein)
- SMPD1 (sphingomyelin phosphodiesterase 1)
- IFRD1 (interferon related developmental regulator 1)
- CNOT8 (CCR4-NOT transcription complex subunit 8)
- ICAM5 (intercellular adhesion molecule 5)
- KIF23 (kinesin family member 23)
- GCLC (glutamate-cysteine ligase catalytic subunit)
- F5 (coagulation factor V)
- UBE2S (ubiquitin conjugating enzyme E2 S)
- CDCA5 (cell division cycle associated 5)
- TACSTD2 (tumor associated calcium signal transducer 2)
- CDKN1A (cyclin dependent kinase inhibitor 1A)
- SACK1D (scaffolding CK1 anchoring protein D)
- ZNF714 (zinc finger protein 714)
- ZNF451 (zinc finger protein 451)
- INCENP (inner centromere protein)
- BUB1 (BUB1 mitotic checkpoint serine/threonine kinase)
- BUB1B (BUB1 mitotic checkpoint serine/threonine kinase B)
- NAA80 (N-alpha-acetyltransferase 80, NatH catalytic subunit)
- CPN1 (carboxypeptidase N subunit 1)
- CKAP2 (cytoskeleton associated protein 2)
- SLFN5 (schlafen family member 5)
- ARHGAP11A (Rho GTPase activating protein 11A)
- NUSAP1 (nucleolar and spindle associated protein 1)
- CSNK1A1L (casein kinase 1 alpha 1 like)
- ANLN (anillin, actin binding protein)
- MIS18BP1 (MIS18 binding protein 1)
- ZNF608 (zinc finger protein 608)
- ZNF445 (zinc finger protein 445)
- HMOX1 (heme oxygenase 1)
- ARHGAP19 (Rho GTPase activating protein 19)
- WTAP (WT1 associated protein)
- FDXR (ferredoxin reductase)
- TERF1 (telomeric repeat binding factor 1)
- ABTB1 (ankyrin repeat and BTB domain containing 1)
- UPP1 (uridine phosphorylase 1)
- CPAP (centrosome assembly and centriole elongation protein)
- CENPF (centromere protein F)
- BAIAP3 (BAI1 associated protein 3)
- CLK1 (CDC like kinase 1)
- CES3 (carboxylesterase 3)
- TP53I3 (tumor protein p53 inducible protein 3)
- AZGP1 (alpha-2-glycoprotein 1, zinc-binding)
- CLK2 (CDC like kinase 2)
- COASY (Coenzyme A synthase)
- CDCA3 (cell division cycle associated 3)
- NRBP2 (nuclear receptor binding protein 2)
- PRC1 (protein regulator of cytokinesis 1)
- CLK4 (CDC like kinase 4)
- CDCA2 (cell division cycle associated 2)
- FAM120C (family with sequence similarity 120 member C)
- RRM2B (ribonucleotide reductase regulatory TP53 inducible subunit M2B)
- ENOX1 (ecto-NOX disulfide-thiol exchanger 1)
- CCNB1 (cyclin B1)
- CHAC1 (ChaC glutathione specific gamma-glutamylcyclotransferase 1)
- MIB2 (MIB E3 ubiquitin protein ligase 2)

Down-regulated or lower (148):
WEE1 SEMA6B SAPCD2 CMC1 PHLDB2 ODC1 WNT16 HMGCS1 PCSK9 ANGEL1 ZCCHC2 TMEM219 LRPAP1 FAM111B BDNF SECISBP2 ALPK3 REEP1 ARL4C RNF141 LRP5 HMGCR CELSR1 PRELID1 FADS1
ARG2 PEG10 FBXO5 TNFRSF6B FANCA F3 RAB11FIP4 MTM1 PSEN2 SREBF2 PRXL2C TMEM143 EVA1C ZBED2 PPP1R15B FAM193B SATB2 PRELID3B WSB2 TRIO MYH15 HIF1A PRR3 SEMA7A RALGAPA1
CPA4 CRIM1 AHNAK2 AXL PIK3C2B NES FSD1L HOXB9 CEP192 MTUS1 ZFAND5 SYTL3 CYP24A1 TRPC4AP PER2 NR2F2 SH3RF2 TMEM132A RGN AKIRIN2 ALDH3B1 OBSL1 MLPH REEP3 ARL4D
HES1 IVNS1ABP ANKRD52 ALG13 NR2F1 PDE4B BAIAP2 ENTPD7 ALKBH5 USPL1 CRPPA STMN3 RTL8C PAM CDT1 FGFBP1 ADGRF1 DNAJB9 STARD4 DENND3 CEP55 EREG FAM117A B4GALNT1 TIMM17A
DNAJB5 CELSR3 SCD HAS3 DCBLD2 ARHGAP29 MT2A PTPN21 ZMYND19 CHST7 PLAUR PPARG PROS1 GLCCI1 DNMBP PROSER3 HOXA10 PJA1 RHOBTB3 SMAD3 BUD23 UBL3 TMEM200A ZUP1 HMBOX1
EXO1 MIDN ESCO2 F2R AKAP12 FGFR1 MPRIP ZSWIM8 RETREG1 TPGS2 TPM2 FAM135A TRDMT1 SOX4 HPS1 NR1D1 PDP2 ADM GCAT SORL1 ZNF827 ZBTB4 SCAND1

Set: Ro-3306
